RNASEH2C
Homo sapiens, Harmonizome dataset CM4AI KOLF21J CRISPRi Gene Perturbation Atlas

ribonuclease H2, subunit C. This gene encodes a ribonuclease H subunit that can cleave ribonucleotides from RNA:DNA duplexes. Mutations in this gene cause Aicardi-Goutieres syndrome-3, a disease that causes severe neurologic dysfunction. A pseudogene for this gene has been identified on chromosome Y, near the sex determining region Y (SRY) gene. [provided by RefSeq, Jul 2008] (NCBI Entrez Gene Database, 84153)

Set type: gene perturbation
Association: gene-gene perturbation associations by differential expression of gene A following perturbation of gene B
Measurement: gene expression by RNA-seq

Increased expression (428):
CXCL1, FCRL5, PAX6, KCNJ4, MTTP, FOXR1, HBA1, MUC5B, TKTL2, GPR26, HCRTR2, BIRC7, STRA8, RFPL3, FHL5, SLC39A5, TCAF2, TRIM77, REN, GJB3, PROB1, VSTM2L, TEX13B, TNFRSF6B, NANOS2,
SLC16A11, CD1C, CELF6, SLC46A2, ALOX15, ZEB2, ZFP57, CXorf65, SIRPB1, RASSF10, CASP9, UNC13C, TM4SF1, PRSS41, PDIA2, SLC26A4, GADL1, KIF12, SPAG8, SPAG6, HES2, NMUR1, LVRN, PRR29, OIT3,
MYL5, KIAA1755, DDX53, DKK2, NRGN, IRX4, MNX1, PITX3, SMCO1, CCDC83, SGCG, ITGB1BP2, LGALS2, BMP3, KCNE1, SLC28A3, PARP10, SPP2, GMFG, GNAT3, DRP2, ABCG4, CD68, CPB2, TAS2R19,
BHMT2, MISP, WNT8B, S100A5, S100A2, TTLL2, FAM229A, SLC25A20, USP26, TMPRSS3, GPR34, CCER2, TAS2R60, ST6GALNAC2, MCHR1, YIPF7, IRAG2, LNPK, PNLIPRP2, PNLIPRP3, TMPRSS5, SLC2A5, TBC1D3B, MLN, PKD2L1,
FMOD, ADGRG7, MYH6, STYXL2, RACK1, VEGFD, LINC02798, C8orf90, IRF2-DT, SCYGR7, DRC5, SPMIP9, SPMIP7, CIMAP2, LOC122526780, LOC124902694, DNAI7, MATCAP2, TBXT, CFAP206, CCDC196, C20orf204, H4C12, CTXND1, CATSPERT,
ASB9, ABCC3, FOXD1, CDX4, MAP1LC3C, IRF4, AGT, CLIP4, CATSPERD, UROC1, ACTL10, RAB4A, IL4I1, HLF, GPR75, GJA5, P2RY8, CPED1, DDX43, LOC390937, ZIC4, NPNT, SIM2, VCX3B, PTH,
ASIC3, ACE2, LTF, HNF1A, OR7D2, LAMA4, ADIG, C9, SCRT2, ADGRG1, CREB3L3, C6orf118, RASAL3, NPFF, CNTFR, C7orf57, MIOX, BHMT, GAGE10, VAV1, NOG, RAB40B, B4GALNT2, ZNF703, TPPP3,
OR56A4, EDN3, ZDHHC11B, ANKRD55, AQP3, ZNF132, SPTBN5, FBXO36, TECRL, RASA4, ADAP1, ZMYND10, PLA2G4E, IGIP, CSF1R, HSD11B1, SLC38A8, UBA52, KRT17, BMX, CRYBB2, VSTM1, KLK11, CDH12, P2RX2,
ZCCHC12, P2RY13, CLEC4D, IRGM, SNX31, RANBP3L, CCDC27, HCLS1, RPS23, CD53, TRADD, FAM177B, PKHD1L1, KRT222, GLOD5, SAMD5, IL21R, BPIFB4, SVOP, CFAP47, GOLGA6A, KLK5, C20orf144, ZFP92, C2CD4A,
SLC34A2, C22orf31, CFB, CCDC78, STRC, ADAM29, ART4, SPDYE2B, IFITM10, GBX1, MGP, RNF222, MMP12, APOL6, TMEM86A, EVI2A, CLCNKB, BTG4, VMO1, FOXP3, ZNF837, CACNA2D4, TRPM1, OR52N2, ASAH2,
ITPKA, OPN1SW, RERGL, ANGPTL7, KCNA7, KCNK15, EIF3CL, POTEF, ACKR2, NKPD1, POTEI, CPN2, FUT5, GH2, MST1, LRTM1, GAL3ST3, TYMS, LBH, RPL10A, CHMP7, PREX1, RPL12, NUTM2G, H1-1,
RPS12, SPATA17, TBCEL, RPL11, PPIF, TZMP1, SPINT2, DNAJC2, ATP5PF, ANAPC11, UBB, CCT5, RPS24, FNTB, HSD17B10, CSNK2A2, FAU, RPL32, FTL, AMACR, TIMCC, TLCD1, RPL8, RPL14, NDUFAB1,
SKP1, SERF2, NACA, RAB7A, MYG1, GLP1R, NR2E3, UQCRHL, RPL17, HMGB1, RPL5, NTSR1, MAP1LC3B, SUPT4H1, RPS3, RPL7A, MAPK12, JUP, EMB, RPLP0, PRMT1, PFDN6, TOMM40, LSM7, NIBAN2,
JTB, ESR2, PLCB3, UFC1, GNG5, TRIM41, RAB2A, PTDSS2, RPS5, JPT1, FBXW8, TMEM179B, RPL9, NPPC, RPL18A, FAM174A, SSB, ME2, ZFP36L1, RPS27A, ZNF75A, RPLP1, VDAC2, HS6ST1, ANKRD39,
RPS16, SELENOW, FKBP3, NDUFB4, PHLDA1, H2AX, KDELR3, RPS3A, RNASEH2B, ADA, GPR158, RPS19, DBI, ATP5F1D, RAD1, CBY1, MIGA2, SYCE2, SDHD, PLGRKT, FTH1, NME2, C3orf52, SLBP, PCSK6,
RPL7, RPL6, TARS3, PTPN6, CSTPP1, PRSS53, FAM222A, RAB37, TUBB8, NDN, RALB, RPL23, ACTMAP, CIB2, SRP14, RPL27, SERP2, RABAC1, OCEL1, TPT1, RPS28, LEMD1, RPS4X, SSR3, LSM5,
RPL13, RPL27A, BOD1, SDC4, SYTL1, C1RL, ARMCX3, EIF6, RTRAF, BEX1, LIN7A, TRA2B, RIF1, APEX1, HEATR6, EMC6, RPL23A, RPL3, EIF2AK3, RRBP1, KANSL2, C8orf58, MCOLN2, UBQLN4, TBCB,
ZMYND19, TMEM107, RPS14

Decreased expression (171):
TOMM40L, CYP27B1, ZNF547, XPA, PGBD4, CAPS, CDK14, IDUA, KYNU, OXCT2, PCDH8, MSC, OVCH1, EDN1, TTLL10, CD86, MFNG, SLC19A2, NPIPA7, HSPB2, PSTPIP1, PGM2L1, ALDH1A2, LHX1, PCDHGB7,
CHRNB2, COL8A2, SGPP2, TPTE2, TNN, UBXN10, MOG, HCN2, GPR139, SLC25A34, SDR42E2, H3C4, H4C11, STRA6, TMPRSS11D, SMIM10, TRPC3, SLC26A8, KIRREL2, ARL9, EPHA5, AMN, SHROOM1, ACAP1, ADGRL4,
FSIP1, PALS2, OTOG, AFAP1L2, ROBO2, UBN2, ZNF287, MTCP1, SCAF1, WSB1, STARD3, VAMP3, COMMD8, CPAP, PYGM, MARCHF6, FRYL, HPN, ZNF391, ADAMTS2, SLC6A16, CAMK2G, PIERCE2, OLFM3, RPH3AL,
MAPKAP1, FSTL3, ANPEP, GPRIN1, UGCG, PARP11, ZNF449, SLC25A23, ERCC6L2, NALF1, FAHD1, TIMM23B, BIRC6, RNASEH2C, CAMKK2, SMIM18, POLR3B, MDM4, MLX, C12orf60, TUBA1A, SHPRH, DYNC1H1, CUL4A, TAFA2,
BAZ1A, KIF16B, FHIT, ANKS1A, ZNF141, USP28, B3GLCT, VEZT, APBA3, ARMH3, TRAPPC9, CAMKK1, TACO1, LMBR1, IMMP2L, TMPO, RNF217, UBR1, WWTR1, AMMECR1L, STAM2, OXR1, RPN2, ATP6V1H, ZNF599,
STYXL1, SIRT2, CAV2, CD36, SMARCD2, ZNF717, EMP3, SLMAP, DCDC2C, ATP2B2, ENTPD1, ZNF385D, GLDC, SMARCE1, ARC, HAPLN4, GPSM2, RDX, SSX2IP, RPS6KA2, CAMSAP2, CHAF1A, KATNB1, YAE1, PARP12,
CCDC85A, TAFA4, TSLIG3C, EDIL3, SNX7, MYO1D, MACF1, HAUS3, B4GAT1, CLSTN1, GABBR1, ERI3, BMPR2, BCS1L, ANKRD13D, SHISA6, NACC2, ZFAT, C20orf203, STAG3, CLMN
